Organism: Homo sapiens
Source: Harmonizome dataset CM4AI KOLF21J CRISPRi Gene Perturbation Atlas
Set type: gene perturbation
Association: gene-gene perturbation associations by differential expression of gene A following perturbation of gene B
Measurement: gene expression by RNA-seq

Increased expression (51):
- ZIC1 (Zic family zinc finger 1)
- MMACHC (metabolism of cobalamin associated C)
- LSM11 (LSM11, U7 small nuclear RNA associated)
- CP (ceruloplasmin)
- GPRASP2 (G protein-coupled receptor associated sorting protein 2)
- RSPH1 (radial spoke head component 1)
- ATP8B3 (ATPase phospholipid transporting 8B3)
- NDUFA6 (NADH:ubiquinone oxidoreductase subunit A6)
- EML5 (EMAP like 5)
- CSMD3 (CUB and Sushi multiple domains 3)
- IQCE (IQ motif containing E)
- TTC21A (tetratricopeptide repeat domain 21A)
- CRYM (crystallin mu)
- MEP1B (meprin A subunit beta)
- L1CAM (L1 cell adhesion molecule)
- ACTL6B (actin like 6B)
- POU5F1 (POU class 5 homeobox 1)
- FST (follistatin)
- ZNF784 (zinc finger protein 784)
- MAGEE1 (MAGE family member E1)
- SH3BGR (SH3 domain binding glutamate rich protein)
- PMAIP1 (phorbol-12-myristate-13-acetate-induced protein 1)
- FNDC4 (fibronectin type III domain containing 4)
- KCTD16 (potassium channel tetramerization domain containing 16)
- LAD1 (ladinin 1)
- TPT1 (tumor protein, translationally-controlled 1)
- C17orf100 (chromosome 17 open reading frame 100)
- NKAIN4 (sodium/potassium transporting ATPase interacting 4)
- CACTIN (cactin, spliceosome C complex subunit)
- SMIM22 (small integral membrane protein 22)
- NIBAN1 (niban apoptosis regulator 1)
- DARS1 (aspartyl-tRNA synthetase 1)
- GMPR (guanosine monophosphate reductase)
- TACR1 (tachykinin receptor 1)
- CAPN2 (calpain 2)
- TMLHE (trimethyllysine hydroxylase, epsilon)
- DEPDC4 (DEP domain containing 4)
- FOSL1 (FOS like 1, AP-1 transcription factor subunit)
- UBL7 (ubiquitin like 7)
- TMEM200B (transmembrane protein 200B)
- PRRX2 (paired related homeobox 2)
- FRMPD3 (FERM and PDZ domain containing 3)
- ATP6V1C2 (ATPase H+ transporting V1 subunit C2)
- GNB3 (G protein subunit beta 3)
- DKK2 (dickkopf Wnt signaling pathway inhibitor 2)
- DCHS2 (dachsous cadherin-related 2)
- TP53I13 (tumor protein p53 inducible protein 13)
- FRMD5 (FERM domain containing 5)
- CPNE4 (copine 4)
- FANCA (FA complementation group A)
- PPP4R3A (protein phosphatase 4 regulatory subunit 3A)

Decreased expression (34):
HDDC3, TMEM35B, SLC35B1, GUCY2C, SLC2A12, ZNF48, WDTC1, ME1, IFT27, MAF, BRSK1, CCDC102B, ASTE1, MMP15, ZC3H3, RAD51AP1, RRP1, ZBTB8B, SLCO5A1, TMCC3, PELO, LRP10, MKS1, SLC66A2, BDH1,
RETSAT, PLEC, MOCS3, MME, GALNT16, CACNA2D2, PXK, GJB7, P2RY14

Gene set: SZT2
seizure threshold 2 homolog (mouse). The protein encoded by this gene is expressed in the brain, predominantly in the parietal and frontal cortex as well as in dorsal root ganglia. It is localized to the peroxisome, and is implicated in resistance to oxidative stress. It likely functions by increasing superoxide dismutase (SOD) activity, but itself has no direct SOD activity. Studies in mice show that this gene confers low seizure threshold, and may also enhance epileptogenesis. [provided by RefSeq, Jun 2011] (NCBI Entrez Gene Database, 23334)
